# RCBTB1

Organism: Homo sapiens
Source: CM4AI KOLF21J CRISPRi Gene Perturbation Atlas, Harmonizome

Up-regulated genes (231):
A1CF, ABI3, ACSL5, ACTL6A, ACTR10, ADA2, ADGB, ADRA1B, AKAP8, AKNAD1, AMBP, AMER2, AMIGO1, AMIGO3, ANKRD61, ANKRD62, ANXA2R, ARHGAP33, ARL5C, ARMH2, ART1, ASPA, ATP1A4, B4GALNT1, BAG3,
BIVM, BRD4, BTBD16, BTG2, BTLA, C10orf105, C11orf96, C1orf105, C9orf57, CATSPERH, CCDC126, CCDC154, CCL25, CCN5, CD300LF, CD48, CD5, CD53, CD86, CD8A, CDK2, CDKN1B, CDKN2C, CERS2, CFAP95,
CLEC14A, CPB2, CSF3R, CYLD, CYP4B1, DAND5, DCAF12L2, DEFB109B, DHRS9, EGR2, ELAPOR2, ENTPD6, EPGN, EPHA1, EPX, ETV7, EVPLL, F2RL2, F7, FAM43B, FAM91A1, FANCB, FBXO40, FGL2, FNTB,
FXYD3, GABRR1, GALNT9, GALR2, GH2, GIPR, GNA15, GNG14, GNRHR, GOLGA6A, GP5, GPC6, GPR183, GPR61, GPRC6A, GRK7, GZMM, HAO2, HARS1, HGD, HNF1B, HSD11B1, HSPA1L, HSPB7, HSPD1,
HTN3, IAPP, IDI2, IER5L, IL36R, IL6, INHBC, IRX4, IZUMO3, KBTBD2, KCNF1, KCNN4, KCNV1, LANCL3, LGALS4, LY6G6D, LYRM7, MAP1LC3C, MCTP1, MIA, MILR1, MPL, MRPS28, MS4A14, MTNR1B,
NANOGNB, NDRG1, NHLRC1, NKPD1, NPHS2, NSDHL, NT5C1B, NTSR1, ODF1, OPRK1, OR10R2, OR13A1, OR6B1, OTOF, OXER1, PADI3, PCDHA6, PCDHGA9, PCDHGB3, PCSK1, PDLIM2, PEAR1, PGBDF, PGR, PHOSPHO1,
PKD1L1, PLA2G5, PLPP4, PLXNB2, POU4F1, PRB1, PRIM2, PRM1, PSG9, PTH2, PTPRC, PUDP, PXN, RAD9B, RAG1, RASL10A, RNF166, RP1, RYK, S100A10, S100A14, SAA4, SBSN, SCG3, SCN11A,
SCNN1B, SDSL, SERPINE1, SETD7, SGCA, SH2D1B, SHB, SLC12A2, SLC22A1, SLC22A24, SLC25A31, SLC25A34, SLC38A8, SLC46A3, SLC4A1, SLFN12L, SMAD9, SMIM17, SPATS2L, SPMIP9, SRGN, ST6GAL2, STRC, TAS2R5, TBC1D28,
TBPL2, TCP11, THRSP, TIGD3, TMEM176B, TMEM235, TMEM45B, TMPRSS4, TNNI1, TRARG1, TREML2, TRIM26, TTC16, TWSG1, UBA7, UTS2, VCPKMT, VIT, VKORC1, VMAC, VN1R1, VWA1, WFDC11, XPNPEP2, ZIM2,
ZNF257, ZNF491, ZNF534, ZNF541, ZNF593OS, ZSCAN5B
